# CPC019 MCF7 6H-BRD-K90700939-10.0

Organism: Homo sapiens
Source: Enrichr library LINCS L1000 Chem Pert
Set type: genes differentially expressed after treatment with a drug or compound
Resource: https://clue.io/

Up-regulated or higher (41):
- DNAJC9 (DnaJ heat shock protein family (Hsp40) member C9)
- TASOR (transcription activation suppressor)
- COPZ2 (coat protein complex I subunit zeta 2)
- CAT (catalase)
- ADCY2 (adenylate cyclase 2)
- ADH5 (alcohol dehydrogenase 5 (class III), chi polypeptide)
- DRD2 (dopamine receptor D2)
- CTRB2 (chymotrypsinogen B2)
- GLP2R (glucagon like peptide 2 receptor)
- CALCRL (calcitonin receptor like receptor)
- APEH (acylaminoacyl-peptide hydrolase)
- GRID2 (glutamate ionotropic receptor delta type subunit 2)
- ADSS2 (adenylosuccinate synthase 2)
- GREM2 (gremlin 2, DAN family BMP antagonist)
- ENTREP3 (endosomal transmembrane epsin interactor 3)
- SLC27A3 (solute carrier family 27 member 3)
- TBPL1 (TATA-box binding protein like 1)
- ANK2 (ankyrin 2)
- SZRD1 (SUZ RNA binding domain containing 1)
- IGFBP1 (insulin like growth factor binding protein 1)
- ADAM10 (ADAM metallopeptidase domain 10)
- C2CD5 (C2 calcium dependent domain containing 5)
- PPWD1 (peptidylprolyl isomerase domain and WD repeat containing 1)
- ACYP2 (acylphosphatase 2)
- DNASE1L1 (deoxyribonuclease 1 like 1)
- GRIK1 (glutamate ionotropic receptor kainate type subunit 1)
- STX1A (syntaxin 1A)
- MVB12B (multivesicular body subunit 12B)
- CTSS (cathepsin S)
- MAIP1 (matrix AAA peptidase interacting protein 1)
- TRIM13 (tripartite motif containing 13)
- DYNC2LI1 (dynein cytoplasmic 2 light intermediate chain 1)
- GPX2 (glutathione peroxidase 2)
- FOXG1 (forkhead box G1)
- IGFBP2 (insulin like growth factor binding protein 2)
- RRP1B (ribosomal RNA processing 1B)
- ASRGL1 (asparaginase and isoaspartyl peptidase 1)
- CCL25 (C-C motif chemokine ligand 25)
- GYG2 (glycogenin 2)
- CDHR1 (cadherin related family member 1)
- DCAF10 (DDB1 and CUL4 associated factor 10)

Down-regulated or lower (46):
AAGAB, AASS, ASF1B, ATP2B2, BAIAP2, BMAL1, CCL5, CDKN1A, CEP83, CLCNKB, CRB1, CTSE, CWH43, CYP51A1, DIMT1, DTX2, ENOPH1, ETHE1, FSD1, IDE, IFT122, INO80B, ITGB3BP, JMJD7, MLEC,
MLLT11, NPRL3, NRTN, PHKA1, PIGF, PPIL2, PREPL, PTGDR, PTMA, RAB11B, RBPMS, RETSAT, SNHG32, SOS2, SULT1E1, TGM1, UBR7, XPO7, ZSCAN18, ZSCAN2, ZWILCH
